Organism: Homo sapiens
Source: DSigDB
Evidence: expression signature from Connectivity Map microarrays

Down in PC3 cells (1):
ARHGDIA

Compound: rofecoxib
